Organism: Homo sapiens
Source: Harmonizome dataset LINCS L1000 CMAP Chemical Perturbation Consensus Signatures
Set type: small molecule perturbation
Association: gene-small molecule associations by differential expression of gene following small molecule perturbation
Measurement: gene expression by L1000 assay

Increased expression (1):
HSPA1A

Set: alvespimycin
